# homatropine-5058

Organism: Homo sapiens
Source: Harmonizome dataset CMAP Signatures of Differentially Expressed Genes for Small Molecules
Set type: small molecule perturbation
Association: gene-small molecule associations by differential expression of gene following small molecule perturbation
Measurement: gene expression by microarray

Increased expression (96):
ACAP1 AGRP AKAP8L AKR7A3 ALK ARVCF BBC3 BCL2 BUB1 C11orf16 CAPZB CASP10 CASQ2 CCNO CHRNB3 CNKSR2 COL21A1 CTNND2 CXCR4 CXCR6 CYTH4 DIAPH2 DIO2 DLX4 ESR1
F5 FBXL15 FBXW10B FGF9 GAB1 GAL GGA3 GLB1L GNAO1 GRIK5 GRM7 GSN-AS1 HMHB1 HOXC11 HOXD11 IL11 ITGB7 KCNJ15 KCNQ2 KCTD17 KLHL25 LILRB1 MAPK11 MCTP2 MFAP3L
MMP25 MOBP MSI1 MST1 MTAP MTHFR NCAM1 NF1 NRP2 OGG1 OSBPL10 PLXDC1 PML POM121 POU2F2 PROZ PRSS50 PTGDS QTMAN RAB2A REL RGS10 RNF122 RNF17 RPL35A
RUNX1T1 SCN10A SEMA7A SIGLEC6 SLC5A2 SLC9A3 SNAP25 SPP1 STAT5B SURF1 TBC1D30 TBX6 TBXA2R THOC5 TRIM33 VGF VPS16 WNK1 XAB2 ZFHX2 ZMIZ2

Decreased expression (98):
- ADAM15 (ADAM metallopeptidase domain 15)
- AHCTF1 (AT-hook containing transcription factor 1)
- ANKFY1 (ankyrin repeat and FYVE domain containing 1)
- ASAP1-IT1 (ASAP1 intronic transcript 1)
- ASTE1 (asteroid structure-specific endonuclease 1)
- ATG16L1 (autophagy related 16 like 1)
- CBL (Cbl proto-oncogene)
- CCDC68 (coiled-coil domain containing 68)
- CCNJL (cyclin J like)
- CDH7 (cadherin 7)
- CDKN2AIP (CDKN2A interacting protein)
- CEMIP2 (cell migration inducing hyaluronidase 2)
- CFAP44 (cilia and flagella associated protein 44)
- CHAC1 (ChaC glutathione specific gamma-glutamylcyclotransferase 1)
- CHM (CHM Rab escort protein)
- CLN6 (CLN6 transmembrane ER protein)
- CSRNP3 (cysteine and serine rich nuclear protein 3)
- CXCL3 (C-X-C motif chemokine ligand 3)
- DCAF13 (DDB1 and CUL4 associated factor 13)
- DEF6 (DEF6 guanine nucleotide exchange factor)
- DENND4C (DENN domain containing 4C)
- DHX9 (DExH-box helicase 9)
- EDIL3 (EGF like and discoidin domains 3)
- EHD3 (EH domain containing 3)
- EHF (ETS homologous factor)
- ENTPD5 (ectonucleoside triphosphate diphosphohydrolase 5)
- ETNK2 (ethanolamine kinase 2)
- FKBP5 (FKBP prolyl isomerase 5)
- FZD8 (frizzled class receptor 8)
- GALT (galactose-1-phosphate uridylyltransferase)
- GMEB1 (glucocorticoid modulatory element binding protein 1)
- GPRASP3 (G protein-coupled receptor associated sorting protein family member 3)
- GTF2A1 (general transcription factor IIA subunit 1)
- GTF2I (general transcription factor IIi)
- HLX (H2.0 like homeobox)
- IPO8 (importin 8)
- KCTD20 (potassium channel tetramerization domain containing 20)
- LIG4 (DNA ligase 4)
- LOC100286895 (cell division cycle 27 homolog pseudogene)
- METRN (meteorin, glial cell differentiation regulator)
- METTL16 (methyltransferase 16, RNA N6-adenosine)
- MFSD6 (major facilitator superfamily domain containing 6)
- MIS18BP1 (MIS18 binding protein 1)
- MRM1 (mitochondrial rRNA methyltransferase 1)
- NPM3 (nucleophosmin/nucleoplasmin 3)
- OR2F1 (olfactory receptor family 2 subfamily F member 1)
- OTUB2 (OTU deubiquitinase, ubiquitin aldehyde binding 2)
- PMCH (pro-melanin concentrating hormone)
- POLM (DNA polymerase mu)
- PPP1R9A (protein phosphatase 1 regulatory subunit 9A)
- PRKAB2 (protein kinase AMP-activated non-catalytic subunit beta 2)
- PRKCE (protein kinase C epsilon)
- PWAR5 (Prader Willi/Angelman region RNA 5)
- R3HCC1L (R3H domain and coiled-coil containing 1 like)
- RABEP1 (rabaptin, RAB GTPase binding effector protein 1)
- RASSF8 (Ras association domain family member 8)
- RCBTB1 (RCC1 and BTB domain containing protein 1)
- REEP4 (receptor accessory protein 4)
- RMND1 (required for meiotic nuclear division 1 homolog)
- RNF19A (ring finger protein 19A, RBR E3 ubiquitin protein ligase)
- RNF2 (ring finger protein 2)
- RNPEPL1 (arginyl aminopeptidase like 1)
- RPL23AP32 (ribosomal protein L23a pseudogene 32)
- RSRC1 (arginine and serine rich coiled-coil 1)
- SCN8A (sodium voltage-gated channel alpha subunit 8)
- SCYL2 (SCY1 like pseudokinase 2)
- SERGEF (secretion regulating guanine nucleotide exchange factor)
- SH3TC2 (SH3 domain and tetratricopeptide repeats 2)
- SLC39A1 (solute carrier family 39 member 1)
- SLC41A3 (solute carrier family 41 member 3)
- SLITRK5 (SLIT and NTRK like family member 5)
- SMAD7 (SMAD family member 7)
- SNPH (syntaphilin)
- SNX16 (sorting nexin 16)
- SOBP (sine oculis binding protein homolog)
- SPIDR (scaffold protein involved in DNA repair)
- SPIN1 (spindlin 1)
- SPTBN2 (spectrin beta, non-erythrocytic 2)
- STAC (SH3 and cysteine rich domain)
- STRN (striatin)
- SYNPO (synaptopodin)
- TMBIM1 (transmembrane BAX inhibitor motif containing 1)
- TMEM209 (transmembrane protein 209)
- TMEM260 (transmembrane protein 260)
- TRIM9 (tripartite motif containing 9)
- TRMT2A (tRNA methyltransferase 2A)
- TRMU (tRNA mitochondrial 2-thiouridylase)
- TUT1 (terminal uridylyl transferase 1, U6 snRNA-specific)
- UGT8 (UDP glycosyltransferase 8)
- UTRN (utrophin)
- ZFP69B (ZFP69 zinc finger protein B)
- ZNF254 (zinc finger protein 254)
- ZNF276 (zinc finger protein 276)
- ZNF37BP (zinc finger protein 37B, pseudogene)
- ZNF408 (zinc finger protein 408)
- ZNF552 (zinc finger protein 552)
- ZNHIT2 (zinc finger HIT-type containing 2)
- ZXDC (ZXD family zinc finger C)
